Organism: Homo sapiens
Source: Enrichr library LINCS L1000 Chem Pert Consensus Sigs
Set type: genes differentially expressed after treatment with a drug or compound
Resource: https://maayanlab.cloud/sigcom-lincs/#/Download

Up-regulated or higher (245):
ACSL5, ADGRG6, ADO, AKAP8, ALDH5A1, ALOX5AP, ANOS1, ANXA10, ARL5A, ATP5IF1, ATP5MC2, ATP5MG, BARD1, BCAS1, BGN, BID, BIRC2, BRD2, BTG3, C1R, C1S, C3, C4BPA, CCL5, CCND2,
CD40, CDC25A, CDC42, CDH11, CEACAM5, CEACAM6, CEBPA, CFAP20, CFH, CHI3L1, CHL1, CIAPIN1, CKS2, CLC, COL10A1, COL2A1, CRIM1, CRIP1, CTSK, CTSS, CUTA, CXCL14, CXCL8, CYBA, CYP4B1,
DCLK1, DCN, DDHD2, DDX47, DEGS1, DENND2D, DIMT1, DNTTIP2, EDF1, EFEMP2, EIF1AY, EIF3F, EIF4E2, EIF5B, ELANE, ENC1, ESR1, F5, FAP, FMOD, FOXC1, FZD10, G3BP2, GALNT12, GCNT3,
GMPS, GOLGA8A, GOLGA8H, GRIA2, GTF2H5, GTPBP8, HAT1, HBB, HLA-DMB, HLA-DOB, HMGN4, HNRNPL, HOMER1, HOPX, HOXB2, HSD17B11, HSPA8, HSPH1, IFI44L, IFI6, IKBKE, IMPDH1, ISG20, ITGA4, ITGBL1,
JMJD6, KDM5D, KLHL9, LDHB, LEF1, LRRC15, LSM1, LSM6, LUM, LXN, LY6E, LY75, LY96, LYPD1, LYZ, MCUB, MEF2C, MFAP3L, MMADHC, MMP7, MNDA, MRPL23, MRPL35, MRPS2, MSANTD2,
MTCL1, MTERF3, MUC5B, MX2, MXRA5, MYBL1, MYH10, NAA15, NCALD, NFATC3, NINJ2, NIT2, NME4, NNMT, NR4A2, NUDT1, NUP58, OGFOD3, P4HTM, PCCB, PCNA, PDE10A, PDGFRA, PERP, PFDN4,
PHTF2, PLAAT4, PLBD1, PLEK, PLEKHF2, PLK2, PLPPR1, PLS1, PLSCR3, PON2, POSTN, PPA2, PPIH, PPP2R1B, PPP2R5E, PSMA1, PSMB10, PSMD14, PSMD2, PSMD6, PTCH1, PTS, QPCT, RARRES2, REV1,
RGS1, RGS4, RNASE2, RNF139, RPS4Y1, RRM1, RRM2, RUFY3, RXYLT1, S100A8, SCD5, SCUBE2, SERPINE2, SFPQ, SFRP4, SMARCA2, SNRNP40, SNRPG, SOSTDC1, SOX11, SPINK1, SPON2, SRGN, SRPK1, SRPRB,
SS18L2, STARD7, STIMATE, SUCLG2, SULF1, TAP1, TCIM, TEX10, THBS2, TM4SF1, TMC5, TMEM134, TMEM14B, TMEM45A, TMPO, TNFAIP3, TOX3, TPPP3, TRIAP1, TRIM22, TSC22D2, TSPAN8, TSPO, TSPYL1, TXNDC9,
TYMS, TYROBP, UNG, VAMP8, VCAN, VDR, VOPP1, VPS28, WEE1, WIF1, YTHDF2, ZBTB1, ZBTB20, ZFPM2, ZMAT3, ZMYM2, ZNF318, ZNF329, ZNF544, ZNF586

Down-regulated or lower (243):
ACADM ACD ACTA1 ACTB ADAMTS5 ADCY2 AHCYL1 AKAP11 AKR1C1 AKR1C2 AKR1C3 ALDH4A1 ANGPTL2 ANPEP ANXA3 AOC1 APOD ARHGEF18 ARRB2 ATF4 ATP13A2 ATP1A1 BCAM BCAT1 BCL3
BCL6 BSG BTG1 C1QA C1QB CADM1 CALB1 CALM3 CALR CAPZB CAV1 CBS CD34 CD9 CD99 CDC25B CDC37 CDC42BPB CDC50A CDK5RAP3 CDR2L CEBPB CENPE CFDP1 CHAC1
CHST15 CHST7 CKM CLDND1 CLTB CLTC CNOT3 COL4A2 COL6A2 COPB2 CORO1A CRK CSRP2 CTNND1 CXCL12 DDIT4 DFFA DHCR7 DHRS2 DLK1 DNAJB6 DNTT DSG3 ENPEP ENPP2
EPHX1 ERBB3 ETHE1 ETS2 F3 FAM107A FASN FBN2 FDXR FERMT2 FHL1 FKBP1A G6PD GAB2 GABRE GANAB GAS6 GATA6 GATM GLUL GPRC5B GPX3 GRK5 GSTA1 HDAC5
HECTD3 HERPUD1 HMGCS1 HMOX1 HPCAL1 HPGD HSPA6 HSPG2 HUWE1 ID3 IFNAR1 IGFBP4 IGFBP5 INHBB INPP5A ITGA5 ITGB4 JUNB KIF1B KIF5C KLF7 KLHDC3 KRT14 L1CAM LAMB1
LDB2 LGALS3 LGALS3BP MAGEA3 MAGEA6 MAVS MB MCOLN1 MFAP2 MGAM MKNK1 MT1E MT1H MT1HL1 MT1X MTUS1 MXI1 MYBPC1 NAPA NDRG1 NDST1 NEBL NHERF1 NKX3-1 NPY
NR1H2 NR5A2 NRCAM NUCB1 NUP85 OLFML2A PACSIN2 PAK1 PCP4 PDE2A PDK4 PEG10 PELI2 PEX6 PFKFB3 PFKL PFKP PGF PI4KA PILRB PITX1 PKM PLCB1 PLD3 PLVAP
PLXNB2 PNPLA6 POPDC3 PORCN PPP5C PRMT1 PSAP PTH2R PXDN PYGB RELB RGS5 RHOBTB3 RIMS3 RIN2 RTN2 SCD SDC4 SERPINB2 SFRP1 SGCE SH3GLB2 SH3TC1 SLC19A2 SLC1A5
SLC26A2 SLC27A3 SLC2A1 SLC38A1 SLC39A14 SLC47A1 SLC7A5 SMPDL3A SMTN SNX7 SPARCL1 SPOCK1 SRC SRD5A1 STAB1 STC2 STXBP2 SYNM TBC1D16 TCF7L2 TENT4A TES TFAP2C TGFB1 THBD
TMEM176A TMEM259 TMEM94 TNFSF10 TNNT1 TNS1 TNS3 TPBG TPSAB1 TPSB2 TSC22D1 UBA1 VEGFA VWF WBP2 YIPF3 ZBTB18 ZDHHC6

Gene list: 5-Methoxytryptamine
